Organism: Homo sapiens
Source: Enrichr library LINCS L1000 Chem Pert
Set type: genes differentially expressed after treatment with a drug or compound
Resource: https://clue.io/

Up-regulated or higher (149):
- DCAF11 (DDB1 and CUL4 associated factor 11)
- ID4 (inhibitor of DNA binding 4)
- CDK10 (cyclin dependent kinase 10)
- NOX4 (NADPH oxidase 4)
- NPAS1 (neuronal PAS domain protein 1)
- PIGF (phosphatidylinositol glycan anchor biosynthesis class F)
- MAPRE3 (microtubule associated protein RP/EB family member 3)
- P2RY2 (purinergic receptor P2Y2)
- RPA1 (replication protein A1)
- CYP51A1 (cytochrome P450 family 51 subfamily A member 1)
- MIS18A (MIS18 kinetochore protein A)
- ITM2B (integral membrane protein 2B)
- MEIS3P1 (Meis homeobox 3 pseudogene 1)
- NPAS2 (neuronal PAS domain protein 2)
- ADRA2B (adrenoceptor alpha 2B)
- ITGBL1 (integrin subunit beta like 1)
- HUNK (hormonally up-regulated Neu-associated kinase)
- NRTN (neurturin)
- FAM234B (family with sequence similarity 234 member B)
- KIF18B (kinesin family member 18B)
- LHCGR (luteinizing hormone/choriogonadotropin receptor)
- NUDT18 (nudix hydrolase 18)
- MT1G (metallothionein 1G)
- WWC2 (WW and C2 domain containing 2)
- WSB2 (WD repeat and SOCS box containing 2)
- DPT (dermatopontin)
- PPFIBP2 (PPFIB scaffold protein 2)
- EPS15 (epidermal growth factor receptor pathway substrate 15)
- CAPN10 (calpain 10)
- NR3C1 (nuclear receptor subfamily 3 group C member 1)
- PKLR (pyruvate kinase L/R)
- IL17RC (interleukin 17 receptor C)
- AHCYL2 (adenosylhomocysteinase like 2)
- NRP2 (neuropilin 2)
- ITGB6 (integrin subunit beta 6)
- OCEL1 (occludin/ELL domain containing 1)
- PPIA (peptidylprolyl isomerase A)
- LASP1 (LIM and SH3 protein 1)
- ATP6V0E1 (ATPase H+ transporting V0 subunit e1)
- LEPR (leptin receptor)
- TNFRSF11B (TNF receptor superfamily member 11b)
- CHML (CHM like Rab escort protein)
- PIP (prolactin induced protein)
- MTMR7 (myotubularin related protein 7)
- NEU2 (neuraminidase 2)
- ZBTB24 (zinc finger and BTB domain containing 24)
- IFI44L (interferon induced protein 44 like)
- ATOSB (atos homolog B)
- MRPL24 (mitochondrial ribosomal protein L24)
- PNP (purine nucleoside phosphorylase)
- NPR2 (natriuretic peptide receptor 2)
- C6orf62 (chromosome 6 open reading frame 62)
- PPP1R7 (protein phosphatase 1 regulatory subunit 7)
- ITGB4 (integrin subunit beta 4)
- TNK2 (tyrosine kinase non receptor 2)
- KCNA3 (potassium voltage-gated channel subfamily A member 3)
- CCND2 (cyclin D2)
- RREB1 (ras responsive element binding protein 1)
- LOX (lysyl oxidase)
- EDDM3A (epididymal protein 3A)
- KCTD14 (potassium channel tetramerization domain containing 14)
- LDB3 (LIM domain binding 3)
- NPEPL1 (aminopeptidase like 1)
- JUN (Jun proto-oncogene, AP-1 transcription factor subunit)
- TAF1A (TATA-box binding protein associated factor, RNA polymerase I subunit A)
- ITGA2B (integrin subunit alpha 2b)
- KDM4A (lysine demethylase 4A)
- METTL4 (methyltransferase 4, N6-adenosine)
- NBR1 (NBR1 autophagy cargo receptor)
- EN1 (engrailed homeobox 1)
- WNT7A (Wnt family member 7A)
- ARHGAP19 (Rho GTPase activating protein 19)
- DMWD (DM1 locus, WD repeat containing)
- KERA (keratocan)
- NOS2 (nitric oxide synthase 2)
- TM4SF1 (transmembrane 4 L six family member 1)
- XK (X-linked Kx blood group antigen, Kell and VPS13A binding protein)
- PTMA (prothymosin alpha)
- NPR3 (natriuretic peptide receptor 3)
- ZKSCAN4 (zinc finger with KRAB and SCAN domains 4)
- HUS1 (HUS1 checkpoint clamp component)
- KLK13 (kallikrein related peptidase 13)
- QKI (QKI, KH domain containing RNA binding)
- BBIP1 (BBSome interacting protein 1)
- ITGA2 (integrin subunit alpha 2)
- RPAP1 (RNA polymerase II associated protein 1)
- ATXN10 (ataxin 10)
- IL12A (interleukin 12A)
- MAP4K1 (mitogen-activated protein kinase kinase kinase kinase 1)
- ITGB5 (integrin subunit beta 5)
- MAP2K2 (mitogen-activated protein kinase kinase 2)
- TMEM161A (transmembrane protein 161A)
- ECEL1 (endothelin converting enzyme like 1)
- ITIH4 (inter-alpha-trypsin inhibitor heavy chain 4)
- KHDRBS3 (KH RNA binding domain containing, signal transduction associated 3)
- GRM5 (glutamate metabotropic receptor 5)
- IGF1R (insulin like growth factor 1 receptor)
- SHTN1 (shootin 1)
- CCNC (cyclin C)
- TCF12 (transcription factor 12)
- SPICE1 (spindle and centriole associated protein 1)
- SEC63 (SEC63 protein translocation regulator)
- DTX2 (deltex E3 ubiquitin ligase 2)
- IFNW1 (interferon omega 1)
- AQP4 (aquaporin 4)
- PIP4K2A (phosphatidylinositol-5-phosphate 4-kinase type 2 alpha)
- GSAP (gamma-secretase activating protein)
- NRSN2 (neurensin 2)
- KRIT1 (KRIT1 ankyrin repeat containing)
- CD40 (CD40 molecule)
- UBQLN2 (ubiquilin 2)
- ITCH (itchy E3 ubiquitin protein ligase)
- L1CAM (L1 cell adhesion molecule)
- RAD50 (RAD50 double strand break repair protein)
- C2CD2L (C2CD2 like)
- ARHGAP35 (Rho GTPase activating protein 35)
- ADA (adenosine deaminase)
- AGER (advanced glycosylation end-product specific receptor)
- APOA1 (apolipoprotein A1)
- RAB3GAP2 (RAB3 GTPase activating non-catalytic protein subunit 2)
- PSORS1C2 (psoriasis susceptibility 1 candidate 2)
- NR0B1 (nuclear receptor subfamily 0 group B member 1)
- LOC100170939
- GPRASP3 (G protein-coupled receptor associated sorting protein family member 3)
- CALU (calumenin)
- WFDC8 (WAP four-disulfide core domain 8)
- MAPKBP1 (mitogen-activated protein kinase binding protein 1)
- OGT (O-linked N-acetylglucosamine (GlcNAc) transferase)
- MBNL1 (muscleblind like splicing regulator 1)
- NCR3 (natural cytotoxicity triggering receptor 3)
- WWOX (WW domain containing oxidoreductase)
- NARS1 (asparaginyl-tRNA synthetase 1)
- KRT4 (keratin 4)
- RASGRP2 (RAS guanyl releasing protein 2)
- IRX4 (iroquois homeobox 4)
- UTP14A (UTP14A small subunit processome component)
- SMNDC1 (survival motor neuron domain containing 1)
- CLCNKB (chloride voltage-gated channel Kb)
- TGM2 (transglutaminase 2)
- REEP4 (receptor accessory protein 4)
- TG (thyroglobulin)
- CLOCK (clock circadian regulator)
- ARHGAP33 (Rho GTPase activating protein 33)
- CD44 (CD44 molecule (IN blood group))
- GLO1 (glyoxalase I)
- SRCAP (Snf2 related CREBBP activator protein)
- KCND3 (potassium voltage-gated channel subfamily D member 3)
- PTN (pleiotrophin)
- NR4A3 (nuclear receptor subfamily 4 group A member 3)

Down-regulated or lower (156):
ABCA5, ABCA6, ABCF1, ACTL7A, ADAM10, ADAMTS2, ADCY10, AFM, AHNAK, AK2, AMACR, AMDHD2, ANXA5, AP3S2, APBB2, APOBR, APOC1, APOO, AQP1, ARF4, ARHGAP25, ARID4B, ARIH2, ARPC2, ARPP19,
ASB1, ASIC2, ASMT, ASPHD1, ATP5MG, ATP6V1D, ATRX, ATXN7L1, AURKA, BABAM2, BACE2, BASP1, BATF, BBIP1, BBS4, BECN1, BHLHE40, BICD2, BNIP3L, BRF2, BSPRY, BTC, C1GALT1, CA12, CA7,
CACNB1, CALM1, CAPNS1, CASP3, CAT, CBFB, CCDC33, CCDC40, CCL5, CCN2, CD84, CD86, CDC25B, CENPM, CEP83, CES3, CHD9, CHI3L1, CHIC2, CHMP6, CHRNG, CIAO3, CLN5, CLP1, CLXN,
CNOT4, COASY, COL10A1, COMT, COPS7A, CPSF1, CROCC, CRYZ, CTSD, CYLD, CYP20A1, CYP4A11, DAG1, DDOST, DEGS1, DHX9, DNAI2, DNAJA3, DOC2B, DSG2, EED, EEF1D, EHMT1, EIF4E2, ELF5,
EML3, FBXL6, FBXO11, FCAR, FGF20, FGFR2, FOXG1, GAST, GGA2, GNPDA1, GORASP2, HEG1, HIKESHI, HOOK1, HOXD10, HROB, IFNA2, IPO13, IQGAP1, JADE2, JMJD6, KAT6A, KLF9, KLHL21, LSM5,
LYRM1, METRN, MYL9, NGRN, NIPSNAP1, NUP93, PARP1, PHGDH, PIK3R4, PLS1, PRR15L, PRR7, PSMD2, PSME2, RAB11B, RECK, RHOV, RPL39L, RXYLT1, SCP2, SH3BP5, SKIC2, SLC25A14, STAT3, STAT5B,
SYPL1, TCERG1, TIMP2, TMCO1, UTP25, ZC2HC1C

Set: CPC009 PC3 24H-BRD-K26304855-10.0
